CRCGN015_MCF10A.TP53.M_24H:L11
Homo sapiens, Harmonizome dataset Carcinogenome Chemical Perturbation Carcinogenicity Signatures

resorcinol 32.43 um perturbation at 24 h in MCF10A.TP53.M (Carcinogenome)

Set type: small molecule perturbation
Association: gene-small molecule perturbation associations by differential expression of gene following small molecule perturbation
Measurement: gene expression by L1000 assay

Increased expression (18):
- RELB (RELB proto-oncogene, NF-kB subunit)
- HBA1 (hemoglobin subunit alpha 1)
- KIF5C (kinesin family member 5C)
- UBE2L6 (ubiquitin conjugating enzyme E2 L6)
- GATA2 (GATA binding protein 2)
- CHN1 (chimerin 1)
- PIGK (phosphatidylinositol glycan anchor biosynthesis class K)
- COPS7A (COP9 signalosome subunit 7A)
- NPC1 (NPC intracellular cholesterol transporter 1)
- CD9 (CD9 molecule)
- PECR (peroxisomal trans-2-enoyl-CoA reductase)
- UGT8 (UDP glycosyltransferase 8)
- SATB1 (SATB homeobox 1)
- APIP (APAF1 interacting protein)
- SLC16A5 (solute carrier family 16 member 5)
- ADRB2 (adrenoceptor beta 2)
- DEPDC1 (DEP domain containing 1)
- NOSIP (nitric oxide synthase interacting protein)

Decreased expression (38):
CNDP2, IARS2, NRIP1, COG7, CDC45, MSMO1, PALB2, KRT14, REEP5, NPIPA6, BFAR, FLCN, PDIA2, IL10RB, TMEM268, CD320, SPACA9, CELSR2, MTERF3, TEX264, FAIM, MBTD1, NUP107, GTF3C1, ZNF426,
SLC4A2, WDR26, DHRS1, NINL, VPS35L, HIF1A, ZNF559-ZNF177, SCNN1B, GDPD3, PPFIA4, IL36A, PPP4C, ITGAL
